Set: FRAT1
Species: Homo sapiens
Database: Harmonizome dataset CM4AI KOLF21J CRISPRi Gene Perturbation Atlas
Description: frequently rearranged in advanced T-cell lymphomas 1. The protein encoded by this gene belongs to the GSK-3-binding protein family. The protein inhibits GSK-3-mediated phosphorylation of beta-catenin and positively regulates the Wnt signaling pathway. It may function in tumor progression and in lymphomagenesis. [provided by RefSeq, Oct 2008] (NCBI Entrez Gene Database, 10023)
Set type: gene perturbation
Association: gene-gene perturbation associations by differential expression of gene A following perturbation of gene B
Measurement: gene expression by RNA-seq

Increased expression (203):
TAS2R31, IGFL2, PTX4, CD1C, PGAM4, UGT1A8, DCAF4L1, OR5K1, MBLAC1, HES3, GPR52, MS4A4A, TAS2R30, FAM3D, USH1G, ARHGDIG, P2RY8, CFHR3, XPNPEP2, TMPRSS11F, IL4I1, UNC13C, UCP3, GMFG, CCDC38,
DLL4, SLC44A4, FAM216B, GALR2, AIPL1, PRR29, SPAG6, TDRD9, PTGER3, LILRB5, NFAM1, OPRL1, ASPG, ZNF180, UBE2U, HAS1, ADAMTSL5, GUCY2D, RAMP3, CPED1, SPMAP2L, OTOF, TNFRSF11B, MYH8, STMN4,
PDF, SMLR1, ADRB1, FOXC2, FCMR, MRPL58, PPP1R2B, OR56B2, LINC02268, ANKRD42-DT, PNMA8C, RHEX, EZHIP, ATP5MGL, H2AJ, CPHXL2, ZNF441, TSPAN8, RANBP3, GZMM, NHLRC1, IL6, GOLGA7B, SCN10A, IRF8,
TMIE, PCDHB11, ZAN, PRR4, TSPAN1, OR51M1, LEKR1, OSTN, CSAG3, CNTN6, MOV10L1, MTMR11, CCR4, FOXD1, RBP4, GBA3, SLC32A1, GOLGA6A, GOLGA6B, ADAM2, TCP11X2, CLEC4G, CD248, POU2AF1, CAGE1,
PRM1, MAP3K19, DES, HS3ST6, TFAP2D, NACA2, MYF5, GNA15, RFPL1, TCAP, GCOM1, CRHR1, ANKRD20A1, LGALS12, EFCC1, CAPSL, KLHL12, RASA4, MEIS1, IL24, CCNA1, ZNF831, CLEC1A, QRFP, KLK12,
C8G, BSPH1, ZC3H12D, NT5C1A, GPR62, IBSP, BCL2L15, PSG3, GOLGA8R, TMEM259, AMPD1, CARNS1, AMDHD1, OR10G3, SLX1B, FRMPD1, ROM1, RNF148, MT1M, F13A1, LRRC38, MSLN, FOXP3, KCNJ16, DNAH8,
MGAT5B, DDX4, PLEKHS1, AOC1, IL12B, DMTN, ACSM1, ABRA, GCM2, SP100, C17orf78, CARD9, CEACAM20, C9orf50, PPIL3, BRINP1, TXNRD1, MED22, SHMT2, CD8B, DUSP26, PLCD1, GLB1L2, LOXL4, EFCAB8,
LOC122539214, ULK3, COMMD8, HID1, TOP1, UBE2G2, MAPK14, PITPNM2, HORMAD2, IL15, DCLRE1A, PLOD2, PGP, NKAIN3, ARL17A, MSH3, PAK1, CRY1, FABP5, COL26A1, HMSD, SMARCA5, RPRML, RAD23B, DST,
ST6GALNAC3, ZNF572, PEX26

Decreased expression (113):
DUSP13B CYB5R1 GPR55 SPINK6 TNK1 DUSP15 ACCS AIFM3 DPYS ARHGEF16 BRINP3 NAA16 HERPUD2 ZNF324 CYP27B1 HES2 RAMP1 TMEM184A ZNF284 ZNF285 UPK3A TMT1B NPIPB12 SPAAR DEUP1
GBA1 FDXACB1 TMEM190 MROH5 C3 SBSN RUNX3 PDE1B ZIC1 AKR1D1 FGFRL1 CLDN9 ZNF582 AFP GRK7 PCDH12 LPAR5 ZNF823 BAHCC1 SHOX TIGAR CSDC2 ECE2 TMCC2 OLFML1
ADAMTSL4-AS2 RRH PLCD4 NPFFR1 SOX30 TRAF3IP3 PF4V1 CLPSL1 IL1A DKKL1 MMP3 BHMT ETNPPL IP6K3 GTF2A1L PABIR3 ADISSP TXK RPL10A RASA3 CNTROB HROB ART5 THOC6 CHRM5
CSNK2A1 IVNS1ABP ZBTB44 LCMT1 GRINA ERG ZNF157 HLA-DOB MCFD2 ZNF606 FDFT1 PHLDB3 RPS28 ZC3H18 PFDN4 LRRIQ1 RAB3A PPWD1 ZNF777 TRNT1 ZMYM5 PKD1L2 CSNK2A2 RAB2A MAPKAPK5
ZNF600 ATOSA TRIM61 SMUG1 VCL ASF1B ZNF410 GPR158 KPNA3 PDE3A PPP1R1B PABPC4 MRPL12
